Organism: Homo sapiens
Source: Harmonizome dataset LINCS L1000 CMAP Signatures of Differentially Expressed Genes for Small Molecules
Set type: small molecule perturbation
Association: gene-small molecule associations by differential expression of gene following small molecule perturbation
Measurement: gene expression by L1000 assay

Increased expression (74):
- ADAMDEC1 (ADAM like decysin 1)
- CEBPD (CCAAT enhancer binding protein delta)
- KCTD12 (potassium channel tetramerization domain containing 12)
- RGS1 (regulator of G protein signaling 1)
- PRKCQ (protein kinase C theta)
- MAOA (monoamine oxidase A)
- ABLIM1 (actin binding LIM protein 1)
- NFKBIA (NFKB inhibitor alpha)
- CRYBG1 (crystallin beta-gamma domain containing 1)
- TSC22D3 (TSC22 domain family member 3)
- PAPSS2 (3'-phosphoadenosine 5'-phosphosulfate synthase 2)
- DEPP1 (DEPP autophagy regulator 1)
- AREG (amphiregulin)
- CSTA (cystatin A)
- IL1R2 (interleukin 1 receptor type 2)
- ZDHHC11 (zDHHC palmitoyltransferase 11)
- PI3 (peptidase inhibitor 3)
- MT1F (metallothionein 1F)
- SI (sucrase-isomaltase)
- SLPI (secretory leukocyte peptidase inhibitor)
- MME (membrane metalloendopeptidase)
- FLG (filaggrin)
- DDC (dopa decarboxylase)
- SUV39H1 (SUV39H1 histone lysine methyltransferase)
- ZBTB16 (zinc finger and BTB domain containing 16)
- DUSP1 (dual specificity phosphatase 1)
- MT1X (metallothionein 1X)
- FXYD2 (FXYD domain containing ion transport regulator 2)
- ADAMTS1 (ADAM metallopeptidase with thrombospondin type 1 motif 1)
- DLG5 (discs large MAGUK scaffold protein 5)
- GLUL (glutamate-ammonia ligase)
- RHOB (ras homolog family member B)
- ZFP36 (ZFP36 zinc finger CCCH-type)
- FKBP1A (FKBP prolyl isomerase 1A)
- LGALS2 (galectin 2)
- S100A7 (S100 calcium binding protein A7)
- MT1M (metallothionein 1M)
- PDK4 (pyruvate dehydrogenase kinase 4)
- CDKN1A (cyclin dependent kinase inhibitor 1A)
- TLR4 (toll like receptor 4)
- S100A9 (S100 calcium binding protein A9)
- PELI1 (pellino E3 ubiquitin protein ligase 1)
- TYRP1 (tyrosinase related protein 1)
- SGK1 (serum/glucocorticoid regulated kinase 1)
- HOPX (HOP homeobox)
- KLF4 (KLF transcription factor 4)
- NOTCH1 (notch receptor 1)
- PRR15L (proline rich 15 like)
- CD24 (CD24 molecule)
- GADD45B (growth arrest and DNA damage inducible beta)
- MT1E (metallothionein 1E)
- MYC (MYC proto-oncogene, bHLH transcription factor)
- CHST15 (carbohydrate sulfotransferase 15)
- SLC31A2 (solute carrier family 31 member 2)
- TSPAN12 (tetraspanin 12)
- PER1 (period circadian regulator 1)
- CRABP2 (cellular retinoic acid binding protein 2)
- DCN (decorin)
- FKBP5 (FKBP prolyl isomerase 5)
- RBM3 (RNA binding motif protein 3)
- COL3A1 (collagen type III alpha 1 chain)
- 1060P11.3
- CCND2 (cyclin D2)
- CPM (carboxypeptidase M)
- MAOB (monoamine oxidase B)
- SYBU (syntabulin)
- MUC1 (mucin 1, cell surface associated)
- LRRC1 (leucine rich repeat containing 1)
- S100A8 (S100 calcium binding protein A8)
- ASS1 (argininosuccinate synthase 1)
- REG1A (regenerating family member 1 alpha)
- DSP (desmoplakin)
- KLF9 (KLF transcription factor 9)
- SCGB2A1 (secretoglobin family 2A member 1)

Decreased expression (56):
ABHD2, ACSL3, AKR1C1, AKR1C2, AKR1C3, ALDH1A3, ARL4C, AXL, AZGP1, BST2, C6orf62, CADM1, CD58, COL14A1, CXCL14, CXCL8, DDB2, EIF5A, ERAP2, FADS1, FKBP11, FOLR1, G0S2, GPRC5A, IER3,
IGF2BP3, IGFBP3, IGHM, LGALS1, LIF, MARCKS, MMD, MMP10, NGRN, NKX3-1, NTRK2, NTS, PLAU, PRKACB, PTHLH, QKI, RBP4, SC5D, SCUBE2, SERPINE2, SMAD3, SOX4, SPOCK1, SRSF11, STC2,
TCN1, TGFBI, TNC, TNFRSF10B, TRA2A, TXNDC9

Gene list: BRD-A13133631_FLUOROMETHOLONE_HCC515_6.0_h_10.0_um
